Organism: Homo sapiens
Source: Harmonizome dataset LINCS L1000 CMAP Signatures of Differentially Expressed Genes for Small Molecules
Set type: small molecule perturbation
Association: gene-small molecule associations by differential expression of gene following small molecule perturbation
Measurement: gene expression by L1000 assay

Increased expression (123):
1060P11.3, SORL1, MMP9, AFF1, TSPAN13, FGB, HSPA8, SPINK1, NOTCH3, CXCL13, DENND1B, ERO1A, SLC16A3, COBL, S100A10, CCL20, CKS2, FLNB, PGK1, MYO1B, MOB1A, CDK19, COL4A5, H2BC8, GZMK,
NDRG1, DEFA4, MFAP5, PLK1, CENPE, NME4, IGLJ3, PIK3R3, MAOA, DKK1, COL9A2, ENO1, KIF20A, MKNK2, PAK4, IRX5, NAP1L1, FXR1, BID, TPM4, IGHM, LTF, IGLV2-23, HSPA1A, THSD7A,
MT1F, IL7R, MAGEA6, BBX, HSPH1, CRABP1, PRKCH, CCNB2, HMG20B, LDHB, ABCC4, NXN, ASS1, ATF5, SPTAN1, JMJD6, VAMP8, GAS6, APOL1, CHN1, STC1, DNAJB6, IGKV4-1, MSMB, EPAS1,
IGKV3-20, IGFBP4, CTSZ, HSPE1, USP7, FBP1, P4HA1, MAGEA12, IGKV1-5, IGHD, FOXD1, TGFA, DUSP3, GZMA, HSP90AB1, GNAQ, PLAC8, RFX5, TGM2, CCNG1, TACSTD2, ITM2C, AURKA, SPR, OLA1,
FASTKD5, CA12, CTSH, IDO1, CXCL8, SLC2A1, BAG3, TSPYL5, KDELR2, RPL28, NEDD4L, ALCAM, KPNA2, HSPD1, SLC5A3, MAGEA3, KDM4B, FZD10, TOB1, GPRC5A, TRIM2, PCBD1, P4HA2

Decreased expression (144):
DCK, DDB2, KRT6B, SOAT1, FOSB, RFC2, ACTA2, GATA6, ALDH1A3, INHBA, S100A2, AMIGO2, DHRS2, KRT1, DDX17, GFOD1, THBS1, TIPARP, ZFPM2, EPHB2, SULF1, SCGB1D2, ABLIM1, VSNL1, C2CD5,
KRT14, IFIT1, IL1R1, SERPINE2, TMEM176B, LAMA3, LIF, GREM1, CIRBP, CCNE2, RARRES2, RNF128, NREP, PAN2, CDC45, CHGB, IGFBP5, PTGIS, RRAGD, SRD5A1, THBS2, COMP, INPP4B, LIPA, MMP7,
MCM4, SFN, EMP1, GTPBP8, GSTA4, GPNMB, FOSL1, ENPP1, SOX9, MFAP4, TIMP4, IFI16, TPR, NTRK2, SST, SYT1, EREG, CD36, FAM3C, MANSC1, BAALC, CHN2, GULP1, FABP4, C1QTNF3,
HMGA2, SRM, ARL4C, CALML5, EGFR, CLEC2B, EGR3, ALOX5, TFPI2, GJA1, LSP1, PRIM1, LIG1, TFAP2B, PDGFD, MCM6, CYP1B1, APOD, CD24, CTSA, KLF4, MTSS1, F2RL1, PLIN1, INSIG1,
AMDHD2, SEL1L3, EIF5A, CXCL12, PRPF4, ID4, PTN, CEP15, WNT5A, PAPSS2, TNFAIP6, SLC5A6, SYBU, KIAA0485, IFI44L, ZDHHC6, MTCL1, ADIPOQ, RPL10, CEACAM6, CILP, PHLDA1, TPP1, GATM, MCM5,
PNP, CEACAM5, ETV1, LRRC17, USP1, MAN1A1, PEG10, GUSB, DUSP22, GEM, CRYAB, PCNA, IGF1R, MAP7, ALDH1A1, COL11A1, VTCN1, FABP5, PIK3R1

Gene set: BRD-A39996500_radicicol_HS578T_24_h_1.11_um
